Gene list: Transgenesis increases skeletal muscle mice, PMC5992403 (Table1)
Species: Homo sapiens
Database: Enrichr library Table Mining of CRISPR Studies
Study: PMC5992403
Set type: hits from tables of published CRISPR screens

Genes (33):
- ACVR2B (activin A receptor type 2B)
- ADRB2 (adrenoceptor beta 2)
- AKT1 (AKT serine/threonine kinase 1)
- ASB15 (ankyrin repeat and SOCS box containing 15)
- CAMKK1 (calcium/calmodulin dependent protein kinase kinase 1)
- CRTC2 (CREB regulated transcription coactivator 2)
- CRYM (crystallin mu)
- DGAT1 (diacylglycerol O-acyltransferase 1)
- DGKZ (diacylglycerol kinase zeta)
- EIF2B5 (eukaryotic translation initiation factor 2B subunit epsilon)
- ESR1 (estrogen receptor 1)
- FST (follistatin)
- FSTL3 (follistatin like 3)
- GPRASP1 (G protein-coupled receptor associated sorting protein 1)
- GRB10 (growth factor receptor bound protein 10)
- IGF1 (insulin like growth factor 1)
- IKBKB (inhibitor of nuclear factor kappa B kinase subunit beta)
- INHBA (inhibin subunit beta A)
- INHBB (inhibin subunit beta B)
- LTBP4 (latent transforming growth factor beta binding protein 4)
- MCU (mitochondrial calcium uniporter)
- MMP9 (matrix metallopeptidase 9)
- NCOR1 (nuclear receptor corepressor 1)
- PAPPA (pappalysin 1)
- PLD1 (phospholipase D1)
- PPARD (peroxisome proliferator activated receptor delta)
- RHEB (Ras homolog, mTORC1 binding)
- SMAD4 (SMAD family member 4)
- THRA (thyroid hormone receptor alpha)
- TP53INP2 (tumor protein p53 inducible nuclear protein 2)
- UCN3 (urocortin 3)
- XIAP (X-linked inhibitor of apoptosis)
- YAP1 (Yes1 associated transcriptional regulator)
